Bromisovalum-250 mg/kg in Corn Oil-Rat-Heart-3d
Rattus norvegicus, Enrichr library DrugMatrix

Set type: genes differentially expressed in rat or human cells and tissues after a compound
Resource: https://ntp.niehs.nih.gov/drugmatrix/

Up-regulated or higher (346):
Abcc1, Abra, Acadl, Acadm, Acadvl, Acsl1, Acta1, Acta2, Actn2, Acvrl1, Adamts9, Adora3, Agrn, Ak3, Alas2, Alpk3, Anp32a, Anxa5, Arf4, Arhgap44, Arid2, Arl6ip5, Arrdc2, Asb8, Asxl1,
Atf3, Atp1b1, Atp2b1, Atp5f1d, Atp5mc2, Atp5mc3, Atp5mf, Atp5pb, Atp5po, Atp6v1f, Baat, Babam2, Baiap2, Banf1, Bckdhb, Bsg, Bzw2, C19h1orf198, C1qbp, Calm2, Camk2g, Capn15, Casq2, Cavin1, Cavin2,
Cavin3, Cblb, Ccl2, Ccn2, Cd36, Cdh13, Cdk19, Cdkn1a, Cebpd, Chrna1, Chst10, Cidea, Ckm, Clcn1, Clns1a, Clu, Cnot8, Col4a1, Col5a3, Coq5, Cox5a, Cox6a2, Cox8b, Cpd, Cpt2,
Cryab, Cs, Csrp1, Csrp3, Ctla2a, Ctsd, Cyp4b1, Dab2ip, Dapk1, Dcn, Dcph1, Ddx24, Dhrs1, Dnajc15, Dot1l, Dsp, Dstn, Dusp2, Dynll2, Dyrk2, Eci3, Ehd4, Eif4a1, Eif4ebp1, Eif5,
Eln, Emc10, Enc1, Enpep, Eps8, Ezr, Faap24, Fam107a, Fam111a, Fblim1, Fgl2, Fhl1, Fitm2, Fkbp5, Flna, Folr1, Foxa3, Fstl1, Fxr2, Gclc, Gda, Ghdc, Gja1, Glod5, Gmpr,
Got2, Gpihbp1, Gsta2, Gstm5, Gstp1, Hadh, Hadhb, Hand1, Hectd1, Herpud1, Hip1, Hipk2, Hmga2, Hrg, Hsf1, Hspa4, Hspa8, Hspb6, Hspb7, Hspb8, Hspe1, Idh3g, Ifngr1, Inha, Inhbe,
Inpp5a, Itgb1bp2, Ivns1abp, Kcnk3, Kgd4, Klf9, Klhl22, Kmt5a, Lamp1, Ldhal1, Ldhb, Lman1, Lmcd1, Lmod2, LOC690109, Lrg1, Lrpprc, Lypla2, Macrod1, Map3k12, Mapk8ip1, Mapt, Mdh1, Mdh2, Med1,
Mgat3, Mlip, Mlycd, Mmp2, Mpst, Mrpl17, Mrpl18, Mrpl43, Mrps18a, Mrps18b, Mrps5, Msh2, Msl2, Mtus1, Myadml2, Mybpc3, Myl3, Mylk3, Myo9b, Mypn, Ncoa1, Ndufb10, Nedd4, Nfkb1, Ngdn,
Nlgn2, Nptn, Nptxr, Nt5e, P2rx5, Pabir1, Papss1, Pcca, Pcsk7, Pcyt1a, Pdia3, Pdk2, Pdk4, Pdlim1, Pdlim3, Pdpk1, Pdrg1, Peli1, Penk, Pfdn1, Pfkm, Pgk1, Pgm1, Phospho1, Pkp2,
Plcd1, Pld2, Plec, Plekhb2, Plin3, Pnpla2, Pnrc1, Pola2, Popdc2, Ppif, Ppp1r18, Ppp2r5e, Ppp3ca, Ppp3r1, Ppp4r3a, Prdx1, Prdx2, Psma1, Psmb7, Psmc1, Psmc2, Psmc5, Psmd3, Psmd6, Tep1,
Pts, Rab11b, Rack1, Rad23b, Rai14, Rbm25l1, Rbpms, Resf1, Retreg1, RGD1561181, Rhoa, Rhoc, Rhog, Rmi1, Rpl10, Rpl10a, Rps10, Rpsa, Rrad, Rraga, Rtn1, Rtn4, S100a16, Samm50, Sars1,
Scn1b, Scn4a, Sdhd, Sec31a, Sec61a2, Selenow, Sema6b, Serf2, Serpini2, Sesn1, Shank3, Slc25a20, Slc25a3, Slc2a4, Slc4a3, Sod1, Son, Sorbs1, Sparcl1, Spry1, Spsb1, Srrm2, Srsf5, St3gal5, Stat3,
Stradb, Stx7, Sult1a1, Swi5, Tacr1, Tcf4, Tcp1, Tcp11l2, Tgm2, Timm23, Timp4, Tln1, Tmed7, Tmed9, Tmem252, Tnf, Tnfrsf12a, Tnni3, Tns1, Tob2, Tor1aip1, Tpt1, Trak2, Trappc5, Trim63,
Tspan12, Txlnb, Ube2e2, Ubqln4, Ucp2, Ucp3, Unc5a, Uqcc1, Uqcc2, Uqcrc2, Usp2, Vegfa, Vps29, Vps51, Wbp1l, Wipf1, Wsb2, Xirp1, Yaf2, Ybx3, Ythdf3

Down-regulated or lower (254):
Abi3bp, Acaa2, Acads, Acss2, Agl, Akap17a, Akr1a1, Akt1, Aldh6a1, Amfr, Anapc5, Ankmy2, Ankrd10, Aoc3, Apln, Apoe, Araf, Atp5f1a, Atp5f1c, Atp5mc1, Bag3, Bri3, Btbd1, C13h1orf115, Calm3,
Canx, Ccdc141, Ccdc47, Ccl6, Ccng1, Ccni, Cd63, Cd74, Cdc50a, Chchd3, Chpt1, Churc1, Cisd1, Clic5, Clpx, Cmc1, Coa5, Col6a3, Commd8, Cops9, Cox14, Cox7a2l, Cox7b, Cr1l, Cx3cl1,
Cxcl12, Cxxc5, Cyb5a, Ddi2, Dennd2b, Dhrs7c, Dlc1, Doc2g, Dock9, Dpp7, Dync1i2, Eef1b2, Egln1, Eif2s3, Ephx2, Etfb, Fabp1, Fabp4, Fbh1, Fbxw5, Fhl2, Fitm1, Fmc1, Fos, Fth1,
Fundc1, G0s2, Galnt2, Gnb1, Gpx3, Grn, Grpel1, Habp4, Hdac5, Hhatl, Hibadh, Higd2a, Hmgn1, Hmgn3, Hnrnpk, Hopx, Hspa5, Htra3, Ibsp, Id3, Igfbp5, Immt, Itm2c, Ivd, Jtb,
Kank1, Kansl2, Kcna2, Kcnt1, Klf4, Kmt2b, Lamb1, Lamtor2, Laptm4b, Ldaf1, Lix1l, LOC685548, Ltbp4, Maf1, Map2k1, Marcks, Mavs, Mcrip2, Mef2a, Mfge8, Mgp, Mmp15, Morc3, Mpc1, Mrpl10,
Mrpl28, Mrps25, Mrps31, Mrps35, Mrps7, Mtch2, Nap1l4, Napa, Ndufa10l1, Ndufa5, Ndufaf8, Ndufb11, Ndufb5, Ndufb7, Ndufs2, Ndufv2, Nfe2l2, Nomo1, Npm1, Nrbp2, Nrep, Ntmt1, Nudt16l1, Nudt4, Pacc1,
Papola, Paqr6, Pcbp1, Pecr, Perp, Pgap6, Phlda1, Pkdcc, Pkig, Plk2, Pln, Pmp22, Podxl, Pole4, Ppp2cb, Prcc, Prkar2a, Prodh1, Prph, Psma4, Psma6, Psmb3, Psmd11, Psmd4, Psme2,
Ptp4a3, Ptpn11, Pyroxd2, Ramp2, Rbis, Rbm10, Rbm39, Rere, RGD1565889, Rhot1, Rnase4, Rnpep, Rpl12, Rpl23, Rpl39, Rpl6, Rps17, Rps20, Rps6, Rps8, Rrp7a, RT1-Da, Rtl8a, Scn7a, Scp2,
Sdcbp, Sdhb, Selenbp1, Selenoh, Selenop, Sert1, Sgcb, Slc25a4, Slc38a2, Slco2b1, Sln, Sltm, Smad5, Smpd1, Snw1, Sod2, Sox18, Sparc, Spink8, Spop, Stard7, Sumo3, Tbca, Tcea3, Thap3,
Tmem11, Tmem126a, Tmem134, Tmem147, Tmem204, Tmem65, Tmem82, Tpm1, Tprg1l, Trim72, Tsen34, Tspan3, Ttc13, Tuba1b, Txnip, Ube2b, Ube2g2, Use1, Usf2, Vdac2, Vdac3, Wdr13, Xpo7, Ybx1, Ypel3,
Zeb1, Zfand6, Zfp36, Zfp36l1
